# Abiraterone acetate_HCT15

Organism: Homo sapiens
Source: Harmonizome dataset Tahoe Therapeutics Tahoe 100M Perturbation Atlas
Set type: drug perturbation
Association: gene-drug perturbation associations by differential expression of gene following drug perturbation
Measurement: gene expression by RNA-seq

Abiraterone acetate perturbation in HCT15 cell line (Tahoe Therapeutics)

Increased expression (100):
- NDRG1 (N-myc downstream regulated 1)
- P4HB (prolyl 4-hydroxylase subunit beta)
- ERO1A (endoplasmic reticulum oxidoreductase 1 alpha)
- LOC112694756 (uncharaterized LOC112694756)
- EEF2 (eukaryotic translation elongation factor 2)
- EIF4H (eukaryotic translation initiation factor 4H)
- RBPJ (recombination signal binding protein for immunoglobulin kappa J region)
- DDIT4 (DNA damage inducible transcript 4)
- P4HA1 (prolyl 4-hydroxylase subunit alpha 1)
- MYH9 (myosin heavy chain 9)
- WDR45B (WD repeat domain 45B)
- FAM117B (family with sequence similarity 117 member B)
- NUP58 (nucleoporin 58)
- VEGFA (vascular endothelial growth factor A)
- HERPUD1 (homocysteine inducible ER protein with ubiquitin like domain 1)
- SRP54 (signal recognition particle 54)
- PRELID2 (PRELI domain containing 2)
- FHIP1A (FHF complex subunit HOOK interacting protein 1A)
- RNMT (RNA guanine-7 methyltransferase)
- HDLBP (high density lipoprotein binding protein)
- HNRNPA1 (heterogeneous nuclear ribonucleoprotein A1)
- GARS1 (glycyl-tRNA synthetase 1)
- UBA6 (ubiquitin like modifier activating enzyme 6)
- SCD (stearoyl-CoA desaturase)
- BNIP3L (BCL2 interacting protein 3 like)
- FDPS (farnesyl diphosphate synthase)
- RPL3 (ribosomal protein L3)
- BRD2 (bromodomain containing 2)
- HNRNPA2B1 (heterogeneous nuclear ribonucleoprotein A2/B1)
- SFXN1 (sideroflexin 1)
- GOLGA2 (golgin A2)
- NCOR1 (nuclear receptor corepressor 1)
- TMF1 (TATA element modulatory factor 1)
- SRRM2 (serine/arginine repetitive matrix 2)
- DSPP (dentin sialophosphoprotein)
- FTL (ferritin light chain)
- YEATS2 (YEATS domain containing 2)
- LRBA (LPS responsive beige-like anchor protein)
- PER1 (period circadian regulator 1)
- HILPDA (hypoxia inducible lipid droplet associated)
- KDM2A (lysine demethylase 2A)
- AKAP9 (A-kinase anchoring protein 9)
- HERC3 (HECT and RLD domain containing E3 ubiquitin protein ligase 3)
- KMT2E (lysine methyltransferase 2E (inactive))
- TRA2A (transformer 2 alpha homolog)
- PHF3 (PHD finger protein 3)
- ARRDC3 (arrestin domain containing 3)
- FOXO3 (forkhead box O3)
- SLC2A1 (solute carrier family 2 member 1)
- OGT (O-linked N-acetylglucosamine (GlcNAc) transferase)
- INSIG2 (insulin induced gene 2)
- YBX1 (Y-box binding protein 1)
- PRRC2A (proline rich coiled-coil 2A)
- TNRC6A (trinucleotide repeat containing adaptor 6A)
- SCARB1 (scavenger receptor class B member 1)
- RAB6A (RAB6A, member RAS oncogene family)
- TTC3 (tetratricopeptide repeat domain 3)
- HSPA9 (heat shock protein family A (Hsp70) member 9)
- PCM1 (pericentriolar material 1)
- THRAP3 (thyroid hormone receptor associated protein 3)
- TNKS (tankyrase)
- HSPD1 (heat shock protein family D (Hsp60) member 1)
- ZNF292 (zinc finger protein 292)
- PIK3C2A (phosphatidylinositol-4-phosphate 3-kinase catalytic subunit type 2 alpha)
- MSMO1 (methylsterol monooxygenase 1)
- PFKFB4 (6-phosphofructo-2-kinase/fructose-2,6-biphosphatase 4)
- TAF15 (TATA-box binding protein associated factor 15)
- TMEM41B (transmembrane protein 41B)
- PLEC (plectin)
- OLA1 (Obg like ATPase 1)
- TXNIP (thioredoxin interacting protein)
- TPM3 (tropomyosin 3)
- PRKRIP1 (PRKR interacting protein 1)
- RNF213 (ring finger protein 213)
- HOXB3 (homeobox B3)
- SMG1 (SMG1 nonsense mediated mRNA decay associated PI3K related kinase)
- HOXB9 (homeobox B9)
- SEC24A (SEC24 homolog A, COPII component)
- SND1 (staphylococcal nuclease and tudor domain containing 1)
- MATR3 (matrin 3)
- USP37 (ubiquitin specific peptidase 37)
- MIDEAS (mitotic deacetylase associated SANT domain protein)
- MIMS1 (mitochondrial inner membrane structural 1)
- BIRC6 (baculoviral IAP repeat containing 6)
- RIOK3 (RIO kinase 3)
- HNRNPDL (heterogeneous nuclear ribonucleoprotein D like)
- SF3B1 (splicing factor 3b subunit 1)
- SEC61A1 (SEC61 translocon subunit alpha 1)
- GYS1 (glycogen synthase 1)
- BTAF1 (B-TFIID TATA-box binding protein associated factor 1)
- SEC24C (SEC24 homolog C, COPII component)
- ARF1 (ARF GTPase 1)
- TFRC (transferrin receptor)
- MSI2 (musashi RNA binding protein 2)
- MARK3 (microtubule affinity regulating kinase 3)
- CCDC186 (coiled-coil domain containing 186)
- AP2M1 (adaptor related protein complex 2 subunit mu 1)
- TMED2 (transmembrane p24 trafficking protein 2)
- SREBF1 (sterol regulatory element binding transcription factor 1)
- MED15 (mediator complex subunit 15)

Decreased expression (100):
GAPDH, AHNAK, PTMA, TMSB10, TPT1, HSP90AA1, UBC, RPS27A, RPS8, RPS6, SLC38A2, KRT8, MT2A, ENO1, S100A10, PKM, ASPH, RPS24, IMMP2L, RPL26, SERINC5, RPL23, PATJ, SDC4, ITGA2,
RPL9, RPL19, RPL31, VMP1, RPLP2, SPDYA, RPL12, EGFR, PERP, GNB1, ZSWIM6, PHLDA1, ARIH1, CD2AP, RPLP0, RPS29, RAD21, RPL5, RPS15, CALM2, SERPINB1, DCBLD2, RPL37A, CRIM1, RPS12,
SPTAN1, NPM1, MYO9A, SLC38A1, KLF5, RPL32, RPLP1, SAMD4A, POTEF, RPS21, EIF4G3, EPCAM, KLF6, ITPRID2, ATP1B3, CD55, ANKRD12, RPL28, RPL8, RPS10, RPS25, CDCP1, PRAG1, ZFAND3, RPL7A,
NUP50, ACTG1, MYCBP2, RPS11, EXOC4, RPS23, FUS, RAPGEF6, RPL38, RBBP6, RPL4, JUN, CTNNB1, ABL2, RPS19, TUBA1B, RPS27, POLR2A, MIDN, RPL37, MYL12A, WSB1, AP3B1, RAB10, TOP1
